Set: LJP005 BT20 24H-TWS-119-3.33
Species: Homo sapiens
Database: Enrichr library LINCS L1000 Chem Pert
Set type: genes differentially expressed after treatment with a drug or compound
Resource: https://clue.io/

Up-regulated or higher (80):
- ABLIM1 (actin binding LIM protein 1)
- ACSL1 (acyl-CoA synthetase long chain family member 1)
- ADAMTS1 (ADAM metallopeptidase with thrombospondin type 1 motif 1)
- ADAMTS5 (ADAM metallopeptidase with thrombospondin type 1 motif 5)
- ALDH2 (aldehyde dehydrogenase 2 family member)
- APOL1 (apolipoprotein L1)
- AUTS2 (activator of transcription and developmental regulator AUTS2)
- BAG1 (BAG cochaperone 1)
- BCL6 (BCL6 transcription repressor)
- BEX1 (brain expressed X-linked 1)
- BLNK (B cell linker)
- BST2 (bone marrow stromal cell antigen 2)
- CAPN1 (calpain 1)
- CES1 (carboxylesterase 1)
- CFB (complement factor B)
- CHI3L1 (chitinase 3 like 1)
- CLDN3 (claudin 3)
- CSTA (cystatin A)
- CYP4B1 (cytochrome P450 family 4 subfamily B member 1)
- DACH1 (dachshund family transcription factor 1)
- DEFB1 (defensin beta 1)
- ELF3 (E74 like ETS transcription factor 3)
- EPHX1 (epoxide hydrolase 1)
- EYA1 (EYA transcriptional coactivator and phosphatase 1)
- FAM107A (family with sequence similarity 107 member A)
- FOLR1 (folate receptor alpha)
- GHR (growth hormone receptor)
- GRIA2 (glutamate ionotropic receptor AMPA type subunit 2)
- H1-2 (H1.2 linker histone, cluster member)
- H2BC12 (H2B clustered histone 12)
- HP (haptoglobin)
- HSPB8 (heat shock protein family B (small) member 8)
- KANK1 (KN motif and ankyrin repeat domains 1)
- KRT19 (keratin 19)
- LCN2 (lipocalin 2)
- MAN2B1 (mannosidase alpha class 2B member 1)
- MEIS1 (Meis homeobox 1)
- MEIS2 (Meis homeobox 2)
- MINDY1 (MINDY lysine 48 deubiquitinase 1)
- MSRB1 (methionine sulfoxide reductase B1)
- MUC16 (mucin 16, cell surface associated)
- MVP (major vault protein)
- NDFIP1 (Nedd4 family interacting protein 1)
- NFKBIA (NFKB inhibitor alpha)
- NUCB2 (nucleobindin 2)
- NUPR1 (nuclear protein 1, transcriptional regulator)
- P4HB (prolyl 4-hydroxylase subunit beta)
- PDZK1IP1 (PDZK1 interacting protein 1)
- PLAAT4 (phospholipase A and acyltransferase 4)
- PLD3 (phospholipase D family member 3)
- PROM1 (prominin 1)
- PRUNE2 (prune homolog 2 with BCH domain)
- PSMB10 (proteasome 20S subunit beta 10)
- RAP2C (RAP2C, member of RAS oncogene family)
- RBM47 (RNA binding motif protein 47)
- RHOB (ras homolog family member B)
- RPS4Y1 (ribosomal protein S4 Y-linked 1)
- SCAND1 (SCAN domain containing 1)
- SCD (stearoyl-CoA desaturase)
- SCNN1A (sodium channel epithelial 1 subunit alpha)
- SERF2 (small EDRK-rich factor 2)
- SERPINF1 (serpin family F member 1)
- SERPINI1 (serpin family I member 1)
- SLC11A2 (solute carrier family 11 member 2)
- SLPI (secretory leukocyte peptidase inhibitor)
- SNAP25 (synaptosome associated protein 25)
- SOD2 (superoxide dismutase 2)
- STXBP2 (syntaxin binding protein 2)
- SYK (spleen associated tyrosine kinase)
- TMEM100 (transmembrane protein 100)
- TMT1A (thiol methyltransferase 1A)
- TNFSF10 (TNF superfamily member 10)
- TNFSF13 (TNF superfamily member 13)
- TPD52L1 (TPD52 like 1)
- TRIM22 (tripartite motif containing 22)
- TSC22D3 (TSC22 domain family member 3)
- TWF2 (twinfilin actin binding protein 2)
- TXNIP (thioredoxin interacting protein)
- UBA7 (ubiquitin like modifier activating enzyme 7)
- VAMP8 (vesicle associated membrane protein 8)

Down-regulated or lower (57):
ITM2A, CYP27B1, FSTL1, TGFB1I1, OXSR1, USP22, DKK1, GTPBP8, AREG, AXL, IGF1R, CAV2, TAGLN, POLE2, BZW2, CAVIN1, SLC35F2, CIAPIN1, CCN1, CCND1, FST, CAV1, ADGRF5, MAFF, STK17A,
TSPAN4, VIM, MMP12, MYH10, CDC25A, TUBB2A, AKAP12, F2RL1, FHL2, SERPINE2, IER3, NT5E, EIF4A1, DUSP4, CCND2, SYNGR3, EGR2, TUBB2B, BACE2, CCN2, THY1, TUBB6, CTNNAL1, PHLDA1, IGF2BP3,
FABP5, SPRED2, FSCN1, IGHD, EMP1, FOSL1, IGFBP4
